Akt1 knockout mouse GSE39699 sample 1980
Mus musculus, Enrichr library Gene Perturbations from GEO

Study: GSE39699
Set type: genes differentially expressed after knockdown, knockout, mutation or overexpression of the named gene
Resource: http://www.ncbi.nlm.nih.gov/geo/

Up-regulated or higher (313):
1600012P17Rik, 1700001G17Rik, 1700012B07Rik, 1700031L13Rik, 1700041C23Rik, 1700121L16Rik, 2210418O10Rik, 2310069G16Rik, 2410039M03Rik, 2610307P16Rik, 2700008E08Rik, 2900041H08Rik, 4733401D01Rik, 4930402F11Rik, 4930414N08Rik, 4930426D05Rik, 4930474A20Rik, 4930538E20Rik, 4930544G11Rik, 4930552N02Rik, 4930552P06Rik, 4930562F17Rik, 4930573C08Rik, 4930578I06Rik, 4930591A17Rik,
4930593A02Rik, 4931415C17Rik, 4933411B09Rik, 4933424G06Rik, 4933430I17Rik, 4933435E02Rik, 5330416C01Rik, 5730419F03Rik, 5830472F04Rik, 5930427J20Rik, 6030422H21Rik, 6330437I11Rik, 6720468P15Rik, 9330175M20Rik, 9530001P21Rik, 9930024M15Rik, A230051N06Rik, A330041D05Rik, A330102K18Rik, A430072C10Rik, A830092H15Rik, Ccr10, Acp7, Adam24, Adgrf3,
Adh6a, Ahsp, Albfm1, Amer3, Ankmy1, Ap3m2, Aqp6, Arhgef37, AW552889, B3galt5, Bbox1, BC053393, Bglap, Bpifa1, C130021H21Rik, C1ql2, Camp, Capn11, Ccr1l1, Cd300lb, Cdh7, Cdrt4, Cdsn, Cela1, Cfap251,
Chi3l1, Chil3, Chil4, Cimip4, Cish, Clec4d, Cmah, Col10a1, Cstdc4, Ctse, Ctsm, Cyct, Cypt15-ps, D430020J02Rik, D530037P16Rik, Dcst2, Defa-rs12, Defb22, Defb3, Defb41, Dgat2l6, Crp, Dnajc6, Drd3, Dusp10,
Eppin, F5, Fabp7, Fam236c, Fam3d, Fcgbp, Fjx1, Fpr1, Fsd1, Gdf2, Gdf3, Gja10, Gm10306, Gm11412, Gm15787, Gm19303, Gm4200, Gm5919, Gm9754, GM9817, Gpr141b, Gpr160, Gpr21, Gpr31b, Gpr34,
Grm2, Gzme, Gzmk, H2-M10.2, H2ac8, Hmx2, Hs6st3, Igh-VJ558, Iglon5, Insm2, Kcnf1, Kcnh6, Kif6, Kprp, Krtap13, Krtap3-2, Krtap4-16, Krtap6-7, Lacc1, Lce1a1, Lce1d, Lce1e, Lmx1b, LOC102638812, LOC238440,
Ltb4r2, Ltf, Lypd8l, Mettl8, Mgat4d, Mmp13, Mmp8, Ms4a13, Mtfr2, Mup6, Ndrg4, Ngp, Npvf, Olig3, Oprk1, Or10am5, Or10c1, Or10h1b, Or11h23, Or12d12, Or13a18, Or13g1, Or13p8, Or1ak2, Or1j10,
Or2a5, Or2a54, Or2a56, Or2ag1, Or2d3b, Or2h2, Or2h2c, Or4a70, Or4a77, Or4c1, Or4c110, Or4c112, Or4c15, Or4f15, Or4f53, Or4m1, Or52h1, Or5ak22, Or5al7, Or5an6, Or5d16, Or5j3, Or5p73, Or6a2, Or6b6,
Or6c212, Or6c3b, Or6c66b, Or6c88, Or6d14, Or7a41, Or7c70, Or7d10, Or8a1, Or8b101, Or8d23, Or8g19, Or8h9, Or8k23, Or8k28, Or9i14, Or9k2, Or9q1, Or9s18, Orm3, Otud6a, Pak6, Pawr, Pcdh7, Pde6b,
Pgk2, Phyhip, Plppr2, Pls1, Pmel, Pnma1, Ppp1r36, Pramel4, Prg4, Prl3c1, Prl4a1, Prl8a9, Prop1, Prr15l, Prr27, Ptprn2, Rcvrn, Rem2, Retnlg, Rhox2a, Rhox5, Rln1, Rmnd1, Rsf1os2, Rtbdn,
Rtp2, Rundc3a, S100a8, S100a9, Scgb1a1, Scrg1, Serinc4, Serpina3n, Ska3, Skint11, Skint3, Slc15a2, Slc26a5, Slc30a8, Slc3a1, Slurp1, Smr2, Spaca5, Sult3a2, Sult6b1, Sval2, Sycp1-ps1, Taar4, Taf7l2, Tas2r118,
Tcp11, Tff1, Tgm3, Tll2, Tmco5a, Tmem132cos, Tmem150cos, Tns4, Trav14d-3-dv8, Trav9n-2, Treml6, Trim10, Trim61, Ttll8, Ugt2b37, Unc80, Upk3b, Usmg2, Utf1, Vmn1r195, Vmn1r227, Vmn1r54, Vmn1r82, Vmn1r83, Vmn2r37,
Vsig4, Wasf3, Wfdc21, Wfdc6a, Wnt8b, Zdhhc11, Zfp365, Zfp607b, Zfp709, Zfp804b, Zfp811, Zmat3, Zrsr2-ps1

Down-regulated or lower (287):
1500026H17Rik, 1700003O11Rik, 1700008A07Rik, 1700008P02Rik, 1700010D01Rik, 1700020N18Rik, 1700025K24Rik, 1700066M21Rik, 1700084K02Rik, 1700112J16Rik, 1810007D17Rik, 2010107C10Rik, 2610300M13Rik, 4833419E13Rik, 4930539C22Rik, 4930557B21Rik, 4930557K07Rik, 4930567K12Rik, 4930587E11Rik, 4930595L18Rik, 4933404G15Rik, 4933413J09Rik, 5430410E06Rik, 5430416B10Rik, 5730409L17Rik,
5830428M24Rik, 6330510M09Rik, 8030497O21Rik, 9430013L17Rik, 9530067L11Rik, 9530076L18, 9530083O12Rik, 9630041G16Rik, 9930038B18Rik, 9930111J21Rik2, A530053G22Rik, A530088E08Rik, Acp3, Afm, AI182371, AI480624, Alb, Alcam, Aldob, Ambp, Amigo3, Angpt4, Ankle1, Apoa2, Apoa5,
Arg1, Arxes1, Asb9, Astx6, Avp, AY761184, Aym1, B230214O09Rik, B3gnt3, B430319G15Rik, B930068K11Rik, B930095I24Rik, Bcl6b, Bend4, Best3, Bhmt, Bspry, C330026H20Rik, C430019N01Rik, C5ar1, Cadm2, Ccl20, Ccna1, Cd180, Cd27,
Cdc6, Ces1c, Cfap74, Cfi, Chrna5, Ciart, Clca4a, Cldn34b3, Col6a5, Col9a1, Cplane2, Csnk2a2ip, Cxcl10, Cxcl11, Cyp2a5, Cyp4a14, Cyp4f14, CYPT9, Defb20, Depdc1a, E130006D01Rik, E230012J19Rik, Espn, Fabp1, Fam25a,
Fbp1, Fmo3, Gal3st1, Gal3st2, Galnt14, Garin2, Gh, Gjc3, Gm10143, Gm11767, Gm11823, Gm2795, Gm5123, Gm9615, Gm9725, Gm9732, Gm9744, Gp6, Gpc5, Gpr146, Grip2, Hcn3, Hdx, Hsd17b1, Igfbp1,
Ighg, Ighv1-47, Ighv1-54, Ighv1-77, Igkv3-4, Igkv4-55, Igkv4-59, Igkv4-91, Igkv6-14, Iglv1, Il12rb1, Il17c, Irf9, Jmjd4, Kcnb2, Kcnv2, Khdc3, Klhl11, Klk12, Krt18, Krt35, Krt6a, Krt8, Krtap2-4, Krtap5-2,
Lancl3, Layn, Lcn5, Lctl, Lmtk3, LOC100038947, LOC102637961, LOC382693, LOC672450, Lrat, Lrrc36, Lrrc63, Mat1a, Mbl1, Mbl2, Mgarp, Mia2, Micall1, Mixl1, Mlph, Mos, Mrgpra1, Mrtfb, Mug1, Mybpc3,
Nnat, Arc, Nppa, Nr1h4, Obp1b, Or10a4, Or10al4, Or13c3, Or14a258, Or2h1, Or2y15, Or4a75, Or4c58, Or4f4b, Or4f57, Or51f2, Or52a5, Or52e18, Or5ac24, Or5an1, Or5b98, Or5o1, Or5w13, Or6c201, Or6z6,
Or7a35, Or7e173, Or8d6, Or8g53, Or8g54, Or9k7, Or9m1, Otc, Otud1, Ovch2, Pabpc6, Pax4, Pcdh11x, Phex, Pipox, Platr22, Plcxd1, Pldi, Pon1, Pp2d1, Ppef2, Ppm1n, Ppp1r14bl, Ppp1r3g, Ppy,
Prokr1, Prss43, Prss57, Rasal1, Rftn2, Rgn, Rnf207, Rps6ka6, S100a14, Samd15, Scgb1c1, Scn3b, Serpina3a, Serpina3k, Serpind1, Serpini2, Skap1, Slc16a13, Slc16a7, Slc32a1, Slc39a5, Slc6a1, Slc6a19os, Slfn3, Smpdl3b,
Sorcs3, Spag11a, Spi1, Stac2, Stamos, Stk-ps2, Stx1b, Tbx10, Tbx4, Tcp10b, Tecta, Them6, Tjp3, Tlx1, Tlx3, Tmco5b, Tmem156, Tmt1b, Tnni3, Treml4, Trpc6, Trpm2, Ttk, Ttc21b, Ugt2a3,
V165-D-J-C mu, Vil1, Vmn1r23, Vmn1r81, Vmn2r71, Wdr17, Wdr31, Wnt2b, Xrra1, Zfp597, Zmynd10, Zranb3
